Sarcoma Rnaseq GSE89419 1
Mus musculus, Enrichr library RNAseq Automatic GEO Signatures Mouse

Study: GSE89419
Set type: genes differentially expressed between conditions of a GEO RNA-seq study

Up-regulated or higher (250):
Vcan, Foxa2, Emilin3, Grik4, Sox11, Cpne5, Racgap1, Dlg3, Scube3, Bmp7, Sorcs2, Cox6b2, Sinhcaf, Coch, Ptch1, F2r, Pygb, Gpc2, Ptpru, Hmgb2, Ntng1, Gm5796, Ncam1, Tubb5, Rnf24,
Actn1, Nnat, Itpr2, Ccnd2, Mcm5, Krt18, Htr3a, Adamts20, Clspn, Lrrc1, Sox4, Kcnj10, Tbata, Kash5, Hoxc8, Hmmr, F11r, Edn2, Hck, Mnmip1, Glis2, Bex3, Shisal1, Abr, Kif18b,
Cspg4, Sdc1, Cfc1, Prr16, Tram1l1, Septin9, Tnfrsf10b, Nectin2, Cdh11, Aldh3b3, Satb2, Lsr, Dpp6, Sostdc1, D430019H16Rik, Ckmt1, Cxadr, Scd2, Mycbpap, Gli1, Cldn10, Ngfr, Zbtb9, Entpd3, Rai14,
Itgb8, Myef2, Cttn, Gdf7, Unc5c, Frem2, Dbx2, Tes, B4galnt4, Ak5, Igf2, Sgpl1, Sp7, Plxnb2, Skp2, Daam2, Psrc1, Eno1, Lsp1, Gal, Tecta, Rnd3, Ano9, Dsp, Sct,
Sstr2, Foxf1, Spon1, Stmn1, Tspan11, Dusp9, Kif7, Sertad4, Tmem108, Exo1, Ect2, Gpc3, Mycl, Tmeff1, Slc35d3, Wdr6, Tcf7, Bcl11b, Sh3bgrl2, Dlx5, Arhgap33, Mapk13, Fblim1, Foxe1, Adm2,
Prss35, Atf7ip2, D630045J12Rik, Vdr, Fzd2, Mpp2, Rpl39l, Cfap69, Aldh3b2, Kcnip3, Nptx1, Pgam1, Kif22, Slc25a48, Armc10, Sh3bp4, Chst10, Rtn4r, Cdca8, Cdca7l, Spo11, Marcksl1, Ass1, Dcpp1, Ckb,
Efna3, Slc7a7, Pald1, Mnx1, Mcm6, Tmem35a, Cdr2l, Cdc25b, Kif21b, Aurkb, Mdk, St8sia2, Id4, Alg13, Bnc1, Foxl1, Dlgap5, Mboat2, Sgo1, Abhd2, Frmpd1, Gpld1, Pclaf, Scube1, Tead2,
Sox9, Ero1a, Ppm1m, Pold1, Slc38a1, Tgif2, Hmgcs2, Igfbp4, Cpsf4l, Hhip, Litaf, Cdkn2a, Gm10182, Fbn2, Krt17, Foxf2, Ralgps2, Clip3, BC030867, Col9a2, Lmntd2, Penk, Cd82, Wwc1, Carmil1,
Tspan5, Minar2, Bcar3, Runx2, Efna4, Frem1, Baiap2, Serinc5, Thsd4, Fgfr2, Ptch2, Fhdc1, Tmem132c, Ntm, Igsf3, Rrm2, Gm3002, Ccnb1, Phgdh, Wasf3, Lrrc55, Mdfi, Fam81a, Fgfbp1, Ptk7,
Lrig3, Snn, Fat1, Susd4, Gli2, Nherf1, Eps8l2, Slco4a1, Chsy1, Ano1, Emp2, Adra2a, Bcl2, Kif26a, Lig1, Hs3st3b1, Kif1a, Kcng1, Gm7694, Bcl11a, Cdc20, Ptges, Spib, Trim59, Coq8b

Down-regulated or lower (249):
Asb14 Dhrs7c Hjv AI464131 Ppm1l Scn4b Pptc7 Acyp2 Prkaa2 Tars3 Ubac1 Coq10a Lrrc14b Acadvl Snta1 Lrrc20 Rbfox1 Tuba8 Sgca Smyd1 Mylpf Tmem38a Hoxa10 Perm1 Hspb6
Pvalb Ucp3 Asb11 Myl1 Fabp3 Gm7332 Tpbgl Slc25a12 Adss1 Dtna Myot Nipsnap2 Capn3 Rabep2 Chpt1 Got2 Carnmt1 Stim1 Rpl3l Klhl41 Tuba4a Coq9 Smpx Gbe1 Ppp2r3a
Srpk3 Txlnb Tmem65 Asb12 Myoz1 Cfl2 Trdn Jph2 Ndrg2 Atp2a1 2310002L09Rik Acta1 Trim72 Gm9762 Me3 Aldh1a1 Myadml2 Klhl40 Mustn1 Aldh6a1 Hoxa11 Usp25 Hspb7 Phka1 Slc2a4
Ogdh Cpt1b Eno3 Kcnj11 Cacng1 Ppp1r27 Rtn2 Abra Gys1 Ttn Hoxa9 Pacsin3 Sord Mypn Myh2 Usp13 Pfkm Ppp1r12b Sbk2 Ank1 Myom2 Nrap Mapk12 Epm2a Fitm1
Myom1 Gpr146 Dnajc27 Kcna7 Pdk4 Pdlim3 Pxmp2 Phyh Adhfe1 Hhatl Jph1 Mb Klhl31 Crat Unc45b Sod2 Tnni2 Stbd1 Lbx1 Cap2 Macrod1 Abcb4 Sgcg Fbxo40 Clcn1
Fem1a Ugp2 Ldb3 Art1 Cavin4 Vgll2 Kcnc1 Zfp106 E2f6 Pink1 Tlcd4 Tmem52 Fitm2 Adprhl1 Asb10 Syngr2 Eef1a2 Gatd3a Coq8a Wwp1 Pla2g12a Myh1 Tmod4 Fsd2 Tmem182
Ip6k3 Mlip Tnnc2 Acsl1 Phkb P2rx5 Pde4dip Cdnf Hrc Synpo2 Ppargc1a Lrtm1 Phkg1 Cmya5 Pdk2 Thrb Coro6 D830039M14Rik Agl Mybpc2 Fxyd1 Asb5 Asb16 Yipf7 Mpc1
Cox7a1 Myf6 Ubxn2a Ppip5k1 Ryr1 Chrna10 Hspb8 Neb 3425401B19Rik Plaat1 Tcap Styxl2 Mlxipl Synpo2l Dnajc28 Mybpc1 Ankrd23 Hoxa13 Kcnb1 Ehbp1l1 Ano5 Des Cox6a2 Aco2 Tnnt3
Cacna1s Rapsn Tpm2 Ckmt2 Pgap4 Ampd1 Esrrg C2cd2 Pygm Trim54 Actn2 Fhl1 L2hgdh Mylk2 Lmod3 Eci1 Myo5c Xirp2 Asb2 Slc16a1 Chchd10 Got1 Srl Klhl30 Ckm
Mcrip2 Cacng6 Nexn Gyg1 Alpk3 Synm Actn3 Timp4 DUSP13 Gm20431 Ppp1r1a Art3 Prkcq Vdac1 Pdlim5 Smtnl2 Stradb Lrrc2 Tmod1 Myh4 Ppp1r3a Cox8b Pkia Fyco1
